# CPC006 SKLU1 6H-(-)-gallocatechin gallate-88.8

Organism: Homo sapiens
Source: Enrichr library LINCS L1000 Chem Pert
Set type: genes differentially expressed after treatment with a drug or compound
Resource: https://clue.io/

Up-regulated or higher (94):
- AAGAB (alpha and gamma adaptin binding protein)
- ABHD6 (abhydrolase domain containing 6, acylglycerol lipase)
- ABI2 (abl interactor 2)
- ADD3 (adducin 3)
- ANAPC5 (anaphase promoting complex subunit 5)
- ANKRA2 (ankyrin repeat family A member 2)
- APOE (apolipoprotein E)
- ARFGAP1 (ARF GTPase activating protein 1)
- ARHGAP28 (Rho GTPase activating protein 28)
- ARHGAP33 (Rho GTPase activating protein 33)
- ARIH2 (ariadne RBR E3 ubiquitin protein ligase 2)
- ASB4 (ankyrin repeat and SOCS box containing 4)
- ATP2C1 (ATPase secretory pathway Ca2+ transporting 1)
- C6orf62 (chromosome 6 open reading frame 62)
- CAPZA2 (capping actin protein of muscle Z-line subunit alpha 2)
- CCND2 (cyclin D2)
- CCR9 (C-C motif chemokine receptor 9)
- CD7 (CD7 molecule)
- COPZ2 (coat protein complex I subunit zeta 2)
- CPSF4 (cleavage and polyadenylation specific factor 4)
- CXCL2 (C-X-C motif chemokine ligand 2)
- CYB561 (cytochrome b561)
- DDX28 (DEAD-box helicase 28)
- DNAJB4 (DnaJ heat shock protein family (Hsp40) member B4)
- DVL1 (dishevelled segment polarity protein 1)
- EHMT1 (euchromatic histone lysine methyltransferase 1)
- EIF5A (eukaryotic translation initiation factor 5A)
- ESR1 (estrogen receptor 1)
- FAM234B (family with sequence similarity 234 member B)
- FERMT2 (FERM domain containing kindlin 2)
- FGFR4 (fibroblast growth factor receptor 4)
- GATA2 (GATA binding protein 2)
- GNAQ (G protein subunit alpha q)
- HBB (hemoglobin subunit beta)
- HDC (histidine decarboxylase)
- HUNK (hormonally up-regulated Neu-associated kinase)
- IFNW1 (interferon omega 1)
- IGHM (immunoglobulin heavy constant mu)
- INF2 (inverted formin 2)
- IPO9 (importin 9)
- IPPK (inositol-pentakisphosphate 2-kinase)
- KCNA5 (potassium voltage-gated channel subfamily A member 5)
- KCNQ1DN (KCNQ1 downstream neighbor)
- KCNQ2 (potassium voltage-gated channel subfamily Q member 2)
- KDM3A (lysine demethylase 3A)
- KIF17 (kinesin family member 17)
- KLHL22 (kelch like family member 22)
- KRIT1 (KRIT1 ankyrin repeat containing)
- LGALS8 (galectin 8)
- LIMCH1 (LIM and calponin homology domains 1)
- LOC145678
- MAB21L1 (mab-21 like 1)
- MAP2K3 (mitogen-activated protein kinase kinase 3)
- MAP4K5 (mitogen-activated protein kinase kinase kinase kinase 5)
- MARS1 (methionyl-tRNA synthetase 1)
- MLEC (malectin)
- NOS2 (nitric oxide synthase 2)
- NPAS2 (neuronal PAS domain protein 2)
- NR0B1 (nuclear receptor subfamily 0 group B member 1)
- NR0B2 (nuclear receptor subfamily 0 group B member 2)
- NRIP3 (nuclear receptor interacting protein 3)
- NRP2 (neuropilin 2)
- PIGF (phosphatidylinositol glycan anchor biosynthesis class F)
- PLPBP (pyridoxal phosphate binding protein)
- PPP1R14B (protein phosphatase 1 regulatory inhibitor subunit 14B)
- PREPL (prolyl endopeptidase like)
- PRNP (prion protein (Kanno blood group))
- RTN3 (reticulon 3)
- SASH3 (SAM and SH3 domain containing 3)
- SERPINA6 (serpin family A member 6)
- SIGLEC8 (sialic acid binding Ig like lectin 8)
- SPICE1 (spindle and centriole associated protein 1)
- SYT11 (synaptotagmin 11)
- TAF4 (TATA-box binding protein associated factor 4)
- TAF6 (TATA-box binding protein associated factor 6)
- TALDO1 (transaldolase 1)
- TANC2 (tetratricopeptide repeat, ankyrin repeat and coiled-coil containing 2)
- TBC1D1 (TBC1 domain family member 1)
- TCP11L1 (t-complex 11 like 1)
- TM4SF1 (transmembrane 4 L six family member 1)
- TNFAIP8 (TNF alpha induced protein 8)
- UBQLN2 (ubiquilin 2)
- UBR7 (ubiquitin protein ligase E3 component n-recognin 7)
- VEGFA (vascular endothelial growth factor A)
- VIPAS39 (VPS33B interacting protein, apical-basolateral polarity regulator, spe-39 homolog)
- WASHC3 (WASH complex subunit 3)
- XK (X-linked Kx blood group antigen, Kell and VPS13A binding protein)
- XPNPEP2 (X-prolyl aminopeptidase 2)
- YRDC (yrdC N6-threonylcarbamoyltransferase domain containing)
- ZNF148 (zinc finger protein 148)
- ZNF492 (zinc finger protein 492)
- ZNF839 (zinc finger protein 839)
- ZNRF4 (zinc and ring finger 4)
- ZRSR2 (zinc finger CCCH-type, RNA binding motif and serine/arginine rich 2)

Down-regulated or lower (48):
GRIA3, GINS1, STK25, CHCHD7, RNF34, GP9, GATA3, ARL4C, FAM135A, ARPP19, HLA-DRA, TSPAN4, DHX29, AMZ2, IMPG2, CHST7, SKIC2, ATF7IP, PRCP, ASMT, PIP4K2B, CENPM, ACTL7A, GAL, GREM2,
AKAP1, LBP, C11orf71, FOS, UTP25, BNIP3, ELAVL1, CCDC59, RPN1, ZXDC, MECP2, MIF, IDS, OXCT1, INVS, TFDP1, DTNA, FXYD5, NUP93, ABHD2, ADAM18, ZXDB, CD33
